Gene set: Encorafenib
Species: Homo sapiens
Database: Enrichr library Proteomics Drug Atlas 2023
Set type: proteins whose abundance changes after treatment with a compound
Resource: https://www.nature.com/articles/s41587-022-01539-0

Up-regulated or higher (145):
- ABAT (4-aminobutyrate aminotransferase)
- ABCC2 (ATP binding cassette subfamily C member 2)
- ACSF2 (acyl-CoA synthetase family member 2)
- ACVR1B (activin A receptor type 1B)
- ADCY5 (adenylate cyclase 5)
- AHNAK2 (AHNAK nucleoprotein 2)
- AJUBA (ajuba LIM protein)
- ALDH2 (aldehyde dehydrogenase 2 family member)
- ALDH3B1 (aldehyde dehydrogenase 3 family member B1)
- ALDH6A1 (aldehyde dehydrogenase 6 family member A1)
- AOC1 (amine oxidase copper containing 1)
- APLP2 (amyloid beta precursor like protein 2)
- APOB (apolipoprotein B)
- APOE (apolipoprotein E)
- APP (amyloid beta precursor protein)
- ARID5B (AT-rich interaction domain 5B)
- ARSD (arylsulfatase D)
- BCAM (basal cell adhesion molecule (Lutheran blood group))
- BMPR1A (bone morphogenetic protein receptor type 1A)
- BRD8 (bromodomain containing 8)
- CALCOCO2 (calcium binding and coiled-coil domain 2)
- CAPN5 (calpain 5)
- CASTOR2 (cytosolic arginine sensor for mTORC1 subunit 2)
- CAV1 (caveolin 1)
- CD63 (CD63 molecule)
- CDH1 (cadherin 1)
- CDKN1B (cyclin dependent kinase inhibitor 1B)
- CELSR3 (cadherin EGF LAG seven-pass G-type receptor 3)
- CERK (ceramide kinase)
- CES2 (carboxylesterase 2)
- CKM (creatine kinase, M-type)
- CLDND1 (claudin domain containing 1)
- CLU (clusterin)
- CPE (carboxypeptidase E)
- CRIM1 (cysteine rich transmembrane BMP regulator 1)
- CTSA (cathepsin A)
- CTSH (cathepsin H)
- CXADR (CXADR cell adhesion molecule)
- DAPK2 (death associated protein kinase 2)
- DHRS2 (dehydrogenase/reductase 2)
- DNASE2 (deoxyribonuclease 2, lysosomal)
- DPP4 (dipeptidyl peptidase 4)
- E2F7 (E2F transcription factor 7)
- FTH1 (ferritin heavy chain 1)
- FTL (ferritin light chain)
- GALNS (galactosamine (N-acetyl)-6-sulfatase)
- GINM1 (glycosylated integral membrane protein 1)
- GJC1 (gap junction protein gamma 1)
- GNS (glucosamine (N-acetyl)-6-sulfatase)
- GRN (granulin precursor)
- H6PD (hexose-6-phosphate dehydrogenase/glucose 1-dehydrogenase)
- HMGCR (3-hydroxy-3-methylglutaryl-CoA reductase)
- IFIT1 (interferon induced protein with tetratricopeptide repeats 1)
- IFITM3 (interferon induced transmembrane protein 3)
- IFNGR1 (interferon gamma receptor 1)
- IFRD1 (interferon related developmental regulator 1)
- IL13RA1 (interleukin 13 receptor subunit alpha 1)
- IL17RA (interleukin 17 receptor A)
- IL6ST (interleukin 6 cytokine family signal transducer)
- ITM2B (integral membrane protein 2B)
- ITM2C (integral membrane protein 2C)
- LAMA5 (laminin subunit alpha 5)
- LAMB2 (laminin subunit beta 2)
- LAMP1 (lysosome associated membrane protein 1)
- LAMP2 (lysosome associated membrane protein 2)
- LAPTM4A (lysosomal protein transmembrane 4 alpha)
- LGALS3BP (galectin 3 binding protein)
- LIPA (lipase A, lysosomal acid type)
- LMBRD1 (LMBR1 domain containing 1)
- MAN1A1 (mannosidase alpha class 1A member 1)
- MAN2B2 (mannosidase alpha class 2B member 2)
- MAP1B (microtubule associated protein 1B)
- MAP2 (microtubule associated protein 2)
- MEGF8 (multiple EGF like domains 8)
- MFGE8 (milk fat globule EGF and factor V/VIII domain containing)
- MLLT3 (MLLT3 super elongation complex subunit)
- NADSYN1 (NAD synthetase 1)
- NBR1 (NBR1 autophagy cargo receptor)
- NCAM1 (neural cell adhesion molecule 1)
- NCOA4 (nuclear receptor coactivator 4)
- NDFIP1 (Nedd4 family interacting protein 1)
- NDFIP2 (Nedd4 family interacting protein 2)
- NEB (nebulin)
- NEO1 (neogenin 1)
- NIBAN1 (niban apoptosis regulator 1)
- NIPSNAP3A (nipsnap homolog 3A)
- OASL (2'-5'-oligoadenylate synthetase like)
- OPTN (optineurin)
- PARP9 (poly(ADP-ribose) polymerase family member 9)
- PBXIP1 (PBX homeobox interacting protein 1)
- PCK2 (phosphoenolpyruvate carboxykinase 2, mitochondrial)
- PDCD4 (programmed cell death 4)
- PHGDH (phosphoglycerate dehydrogenase)
- PLCD1 (phospholipase C delta 1)
- PMFBP1 (polyamine modulated factor 1 binding protein 1)
- PPL (periplakin)
- PSAP (prosaposin)
- PSAT1 (phosphoserine aminotransferase 1)
- PSMB10 (proteasome 20S subunit beta 10)
- PSMB9 (proteasome 20S subunit beta 9)
- PSPH (phosphoserine phosphatase)
- PTPRD (protein tyrosine phosphatase receptor type D)
- PTPRF (protein tyrosine phosphatase receptor type F)
- PTPRS (protein tyrosine phosphatase receptor type S)
- PTTG1IP (PTTG1 interacting protein)
- RAB37 (RAB37, member RAS oncogene family)
- RNF13 (ring finger protein 13)
- RNF130 (ring finger protein 130)
- RNF149 (ring finger protein 149)
- RNF167 (ring finger protein 167)
- SDC4 (syndecan 4)
- SEMA3C (semaphorin 3C)
- SERINC1 (serine incorporator 1)
- SIAE (sialic acid acetylesterase)
- SLC1A4 (solute carrier family 1 member 4)
- SLC39A11 (solute carrier family 39 member 11)
- SLC39A4 (solute carrier family 39 member 4)
- SLC44A2 (solute carrier family 44 member 2 (CTL2 blood group))
- SLFN5 (schlafen family member 5)
- SPINT2 (serine peptidase inhibitor, Kunitz type 2)
- SPPL2B (signal peptide peptidase like 2B)
- SQSTM1 (sequestosome 1)
- SYBU (syntabulin)
- SYTL1 (synaptotagmin like 1)
- TAX1BP1 (Tax1 binding protein 1)
- TGFBR1 (transforming growth factor beta receptor 1)
- TJP3 (tight junction protein 3)
- TM7SF2 (transmembrane 7 superfamily member 2)
- TMEM106B (transmembrane protein 106B)
- TMEM248 (transmembrane protein 248)
- TMEM59 (transmembrane protein 59)
- TMEM87B (transmembrane protein 87B)
- TNFRSF1A (TNF receptor superfamily member 1A)
- TNS3 (tensin 3)
- TPBG (trophoblast glycoprotein)
- TRIM2 (tripartite motif containing 2)
- TSPAN15 (tetraspanin 15)
- TSPAN3 (tetraspanin 3)
- TTYH2 (tweety family member 2)
- TTYH3 (tweety family member 3)
- TYK2 (tyrosine kinase 2)
- UGCG (UDP-glucose ceramide glucosyltransferase)
- UNC5B (unc-5 netrin receptor B)
- ZDHHC12 (zDHHC palmitoyltransferase 12)
- ZNF22 (zinc finger protein 22)

Down-regulated or lower (149):
ADAM19, AEN, ALG13, ANLN, ARHGAP11A, ATAD2B, AURKA, AURKB, BCAR3, BIRC5, BLM, BUB1, BUB1B, CCNA1, CCNA2, CCNB1, CCNB2, CCNE2, CDC123, CDC20, CDC25B, CDC6, CDC7, CDCA2, CDCA3,
CDCA5, CDCA7, CDCA8, CENPF, CKAP2, CKAP2L, CLSPN, DCAF15, DEPDC1, DIAPH3, DNA2, DONSON, DTL, DUSP4, DUSP6, EREG, ERRFI1, ESCO2, ESPL1, ETS2, EXO1, F3, FANCM, FBXO5, FOSL1,
FOSL2, GAS2L3, GDF15, GMNN, HAS3, HMMR, HOXB4, IER2, IGFBP3, INCENP, JPT1, JUN, JUNB, KIF11, KIF18A, KIF18B, KIF20A, KIF20B, KIF22, KIF2C, KIFC1, KLHL21, KNL1, KPNA2, LRR1,
LRRC58, MAFF, MCM10, MCPH1, MLPH, MRFAP1, MYC, NEK2, NES, NET1, NKIRAS1, NT5E, NUSAP1, PCLAF, PHLDA2, PIMREG, PLAUR, PLEKHF1, PLK1, PPRC1, PRC1, PRELID1, PRELID3B, PRR11, PTTG1,
RAD51, RAD51AP1, RAD54L, RASSF3, RBIS, RELT, RFK, RRM2, SASS6, SATB2, SERPINE1, SGO2, SHCBP1, SLBP, SLC6A8, SMTN, SNX29, SPAG5, SPRY4, STMN3, SUV39H1, SYTL3, TACC3, TGFB1, TIAM1,
TIAM2, TK1, TNFRSF12A, TNFRSF6B, TNS4, TOP2A, TPX2, TRIB1, TTK, TTLL4, TYMS, UBE2C, UBE2S, UBE2T, UCK2, USP1, USP37, VCAN, WDR76, ZNF483, ZNF507, ZNF543, ZNHIT3, ZRANB1
